Tofacitinib_NCI-H2347
Homo sapiens, Harmonizome dataset Tahoe Therapeutics Tahoe 100M Perturbation Atlas

Tofacitinib perturbation in NCI-H2347 cell line (Tahoe Therapeutics)

Set type: drug perturbation
Association: gene-drug perturbation associations by differential expression of gene following drug perturbation
Measurement: gene expression by RNA-seq

Increased expression (100):
GAPDH, PABPC1, ZSWIM6, HSP90AA1, HMGA1, DCBLD2, TSC22D2, NDRG1, ALCAM, FHIT, HSP90AB1, POTEF, PCBP2, APLP2, SAMD4A, ZFP36L1, RYBP, NAV2, SEPTIN11, MSN, DSPP, HNRNPA1, FXR1, SGMS2, EEF2,
ELL2, MYO5B, GRB10, KIAA1217, ABTB2, SSBP2, NFKBIA, TOP2A, ZNF292, GLS2, RUNX1, CTNNB1, PRKCA, NR3C1, EIF4G2, HIVEP2, PTK2, TBL1XR1, SMAD3, AKAP13, UBE2E2, G0S2, NCEH1, YBX1, TMBIM6,
MAP4K4, TRIO, PRKDC, EGR1, CENPF, NUFIP2, ATXN1, HSP90B1, ASAP1, PCM1, INTS6, FOSL1, FHIP1A, BRD2, ANO6, MAL2, CD109, UPP1, MAP4K5, SMYD3, NFKB1, MBNL1, PGBD5, AREG, WWTR1,
PRAG1, FTH1, COL8A1, DIAPH1, ATP2B1, NTN4, CREB3L2, PPARD, EGFR, PHLDA1, HNRNPA2B1, MGAT5, NPTN, KHDRBS3, EEF1G, HYCC1, VCL, FOS, NEDD4L, TEAD1, SLC4A7, MYOF, RAD51B, RNF145, SFPQ

Decreased expression (100):
- PTMA (prothymosin alpha)
- ACTG1 (actin gamma 1)
- TMSB4X (thymosin beta 4 X-linked)
- TMSB10 (thymosin beta 10)
- LPP (LIM domain containing preferred translocation partner in lipoma)
- LAMB3 (laminin subunit beta 3)
- NPEPPS (aminopeptidase puromycin sensitive)
- TPT1 (tumor protein, translationally-controlled 1)
- LIMCH1 (LIM and calponin homology domains 1)
- FN1 (fibronectin 1)
- CD2AP (CD2 associated protein)
- EIF1 (eukaryotic translation initiation factor 1)
- BASP1 (brain abundant membrane attached signal protein 1)
- YWHAZ (tyrosine 3-monooxygenase/tryptophan 5-monooxygenase activation protein zeta)
- TPM4 (tropomyosin 4)
- SOX4 (SRY-box transcription factor 4)
- ITGA2 (integrin subunit alpha 2)
- ARID4B (AT-rich interaction domain 4B)
- LMO7 (LIM domain 7)
- ITCH (itchy E3 ubiquitin protein ligase)
- ERO1A (endoplasmic reticulum oxidoreductase 1 alpha)
- KDM3A (lysine demethylase 3A)
- HLA-B (major histocompatibility complex, class I, B)
- FBXO32 (F-box protein 32)
- BZW1 (basic leucine zipper and W2 domains 1)
- CSTB (cystatin B)
- WSB1 (WD repeat and SOCS box containing 1)
- TMEM165 (transmembrane protein 165)
- S100A6 (S100 calcium binding protein A6)
- PARP14 (poly(ADP-ribose) polymerase family member 14)
- IFI16 (interferon gamma inducible protein 16)
- IFI6 (interferon alpha inducible protein 6)
- EPCAM (epithelial cell adhesion molecule)
- STAT1 (signal transducer and activator of transcription 1)
- AP3B1 (adaptor related protein complex 3 subunit beta 1)
- CCND1 (cyclin D1)
- SLC38A1 (solute carrier family 38 member 1)
- SMURF1 (SMAD specific E3 ubiquitin protein ligase 1)
- RAB1A (RAB1A, member RAS oncogene family)
- HLA-E (major histocompatibility complex, class I, E)
- GNAS (GNAS complex locus)
- P4HA1 (prolyl 4-hydroxylase subunit alpha 1)
- PLSCR1 (phospholipid scramblase 1)
- STRN3 (striatin 3)
- ARL6IP1 (ARL6 interacting reticulophagy regulator 1)
- HLA-A (major histocompatibility complex, class I, A)
- PGK1 (phosphoglycerate kinase 1)
- KMT2C (lysine methyltransferase 2C)
- RPL35A (ribosomal protein L35a)
- CAVIN1 (caveolae associated protein 1)
- PTPN12 (protein tyrosine phosphatase non-receptor type 12)
- PPP2R5E (protein phosphatase 2 regulatory subunit B'epsilon)
- F3 (coagulation factor III, tissue factor)
- SACK1A (scaffolding CK1 anchoring protein A)
- RAB6A (RAB6A, member RAS oncogene family)
- RPL34 (ribosomal protein L34)
- CNOT2 (CCR4-NOT transcription complex subunit 2)
- FUT8 (fucosyltransferase 8)
- MARCHF6 (membrane associated ring-CH-type finger 6)
- ISG15 (ISG15 ubiquitin like modifier)
- EIF2AK2 (eukaryotic translation initiation factor 2 alpha kinase 2)
- PJA2 (praja ring finger ubiquitin ligase 2)
- ERBIN (erbb2 interacting protein)
- H3-3B (H3.3 histone B)
- LAMC2 (laminin subunit gamma 2)
- ATP1B1 (ATPase Na+/K+ transporting subunit beta 1)
- RAD21 (RAD21 cohesin complex component)
- SEMA4B (semaphorin 4B)
- IFI27 (interferon alpha inducible protein 27)
- KDM5B (lysine demethylase 5B)
- IFIH1 (interferon induced with helicase C domain 1)
- CD63 (CD63 molecule)
- TM4SF1 (transmembrane 4 L six family member 1)
- CEP350 (centrosomal protein 350)
- IFITM1 (interferon induced transmembrane protein 1)
- SLMAP (sarcolemma associated protein)
- B4GALT5 (beta-1,4-galactosyltransferase 5)
- MX1 (MX dynamin like GTPase 1)
- TMEM263 (transmembrane protein 263)
- HIF1A (hypoxia inducible factor 1 subunit alpha)
- SP100 (SP100 nuclear body protein)
- ARF1 (ARF GTPase 1)
- TAX1BP1 (Tax1 binding protein 1)
- ACBD3 (acyl-CoA binding domain containing 3)
- NF1 (neurofibromin 1)
- DDX60 (DExD/H-box helicase 60)
- KPNB1 (karyopherin subunit beta 1)
- PLAUR (plasminogen activator, urokinase receptor)
- MYL12A (myosin light chain 12A)
- BMPR2 (bone morphogenetic protein receptor type 2)
- GOLGA4 (golgin A4)
- CTSB (cathepsin B)
- FBXL20 (F-box and leucine rich repeat protein 20)
- SNX6 (sorting nexin 6)
- ABCA1 (ATP binding cassette subfamily A member 1)
- RNF213 (ring finger protein 213)
- SH3KBP1 (SH3 domain containing kinase binding protein 1)
- ADAR (adenosine deaminase RNA specific)
- UBE2B (ubiquitin conjugating enzyme E2 B)
- FTL (ferritin light chain)
